Compound: cefadroxil
Species: Homo sapiens
Database: DSigDB
Evidence: expression signature from Connectivity Map microarrays

Down in HL60 cells (144):
ACP1, ACSL1, ACTB, ADAM10, ANAPC5, API5, ARFGEF1, ATP11A, ATP6V1A, B3GNT2, BAX, BRIP1, C6orf62, CALU, CANX, CAPRIN1, CBFB, CCNE2, CCNG2, CCT2, CD46, CDK2, CDV3, CLIC4, CNOT8,
COPA, COPS8, CTH, CUL4B, CXCL8, CXCR4, CYB5B, CYP51A1, DAZAP2, DCTD, DCTN5, DDX3X, DLG1, DNAJB6, EIF2S3, EIF4B, ENO1, EPB41L2, ERLIN1, EXOC5, FCGR2C, FH, FLI1, GDI2, GLUD2,
GLUL, GNS, GOLGA8A, GOLGA8B, GTF2I, HACD3, HMGCS1, HNRNPH1, HSPD1, ITGA4, LMAN1, LRRD1, LYST, MAP3K7, MAPRE1, MARCHF7, MAT2A, MAX, MBNL1, MCM4, ME2, MINDY2, MIR612, MLLT10, MSH6,
NEAT1, NEMP1, NIPBL, NMD3, NNT, NOLC1, NXT2, PAFAH1B1, PAPOLA, PDE3B, PICALM, PIP5K1A, PPP3R1, PRKAR1A, PRP4K, PSAT1, PTPN22, RAB1A, RAB5A, RANBP9, RBBP4, RFC3, RIOK3, RNF146, RNFT1,
ROCK1, RRM1, SDHC, SEC23A, SELENOT, SEPTIN2, SERPINB10, SH3BGRL, SKAP2, SLC25A40, SLC2A5, SNAP23, SNTB1, SOS2, SPTLC1, SQLE, SRSF1, SS18, STIP1, SYPL1, TAB2, TBC1D3P1-DHX40P1, TBL1XR1, TFDP1, TM6SF1,
TMED2, TMEM135, TMEM230, TOR1AIP1, TPD52, TRAM1, TSN, UBA6, UBE4B, UBXN4, USP34, VAMP3, VEGFA, WDR1, XPO7, YIPF5, YWHAZ, ZNF227, ZNF24

Up in HL60 cells (5):
- PBX2 (PBX homeobox 2)
- EGR1 (early growth response 1)
- YIPF2 (Yip1 domain family member 2)
- SPN (sialophorin)
- GNL3L (G protein nucleolar 3 like)

Up in MCF7 cells (2):
CFDP1, TRMT2B

Down in PC3 cells (1):
DCAF7

Up in PC3 cells (1):
- APP (amyloid beta precursor protein)
